Set: AZD2858_NCI-H661
Species: Homo sapiens
Database: Harmonizome dataset Tahoe Therapeutics Tahoe 100M Perturbation Atlas
Description: AZD2858 perturbation in NCI-H661 cell line (Tahoe Therapeutics)
Set type: drug perturbation
Association: gene-drug perturbation associations by differential expression of gene following drug perturbation
Measurement: gene expression by RNA-seq

Increased expression (100):
RPS8, COL11A1, LDHA, PGK1, COL5A2, HSPA5, ISG15, RPS16, RAB3GAP1, HSP90AB1, RPS12, NBEAL1, EIF1, RPL3, UBE2B, ENO1, RPL36A, CALR, CALU, B2M, PSMA7, RPS19, SPTBN1, MTHFD1L, CNBP,
SLIT2, SUN1, CHIC2, AFDN, RPLP1, IRF2BP2, BIRC6, ANK2, RPS15, IGF2R, DHX36, TPT1, ACBD3, RPL23, CUL4B, TBCD, DRC8, LOC112694756, TRIO, TRIM37, EIF2S2, NR3C1, ATF4, GPCPD1, CAMTA1,
ITSN2, ASAP1, PPIG, MXI1, HIVEP2, NFE2L2, MAML2, UBN2, RNF19A, RPL26, TAF15, RPL37, PUM2, PHF21A, WNK1, BHLHE40, LMAN1, COPB1, SNRNP200, GOLGA2, ICE1, LONP2, SQSTM1, LPIN2, RPL27,
CLIC4, HES4, MIDEAS, PHF20, PCM1, ELF2, TJP1, GLG1, TRPS1, AGAP1, PPM1G, ITFG1, POU3F2, NUFIP1, MDN1, RPS5, PLBD1, EXT1, NR2F1, RABGAP1, USP21, MAP3K9, NDRG1, BOD1L1, TPST1

Decreased expression (100):
ADGRL2, PABPC1, PEG10, TSC22D2, PPP1R12A, POTEF, HNRNPU, PGAP1, CENPF, PCDH9, YES1, NUCKS1, TOP2A, EMP1, THBS1, ACTG1, NRG1, PTMA, ADGRV1, MKI67, TPX2, IMMP2L, CDH10, STRN3, ADGRL3,
SLC5A3, MARCHF6, CADM2, IQGAP1, NPAS3, URI1, NPM1, MYO10, PRRC2C, CSE1L, DLG1, ANXA2, HCN1, TBC1D12, PSME4, SEMA3C, ZMYM2, CTNNA3, G2E3, IGF2BP3, DEK, SLMAP, OGA, MRPS30, NAP1L1,
DPYD, HMGA2, MAP4, ZNF217, RTN4, MTDH, NUP153, NEK7, METAP2, ATP5F1B, HDAC2, PFN1, DST, MED12L, NKTR, CHD1, BRAF, PLPP1, H1-0, VIM, SETD5, GPC3, TMEM123, IPO7, HNRNPK,
ACTR3, AKAP9, ENAH, HS3ST5, FNDC3B, RAD51B, PDGFC, STT3B, PAICS, ROCK1, BRWD3, CDC73, TCEA1, CCNL1, ECT2, AP3B1, HIF1A, TUT4, DENND5B, RALGAPA1, BMPR2, ACSL3, SHROOM3, CRY1, CNOT1
